Gene list: LJP006 HS578T 3H-QL-X-138-10
Species: Homo sapiens
Database: Enrichr library LINCS L1000 Chem Pert
Set type: genes differentially expressed after treatment with a drug or compound
Resource: https://clue.io/

Up-regulated or higher (77):
- SFRP1 (secreted frizzled related protein 1)
- TARP (TCR gamma alternate reading frame protein)
- KRT14 (keratin 14)
- JADE2 (jade family PHD finger 2)
- CRYBG1 (crystallin beta-gamma domain containing 1)
- L1TD1 (LINE1 type transposase domain containing 1)
- TCN1 (transcobalamin 1)
- IGFBP2 (insulin like growth factor binding protein 2)
- TGFBR3 (transforming growth factor beta receptor 3)
- NOTCH2 (notch receptor 2)
- POU2AF1 (POU class 2 homeobox associating factor 1)
- MAL (mal, T cell differentiation protein (MAL blood group))
- SPRR1B (small proline rich protein 1B)
- ELANE (elastase, neutrophil expressed)
- MYB (MYB proto-oncogene, transcription factor)
- LGALS3 (galectin 3)
- CDKN1B (cyclin dependent kinase inhibitor 1B)
- MS4A1 (membrane spanning 4-domains A1)
- VAV3 (vav guanine nucleotide exchange factor 3)
- NFIL3 (nuclear factor, interleukin 3 regulated)
- MME (membrane metalloendopeptidase)
- ADD3 (adducin 3)
- AZGP1 (alpha-2-glycoprotein 1, zinc-binding)
- DCT (dopachrome tautomerase)
- FGFR3 (fibroblast growth factor receptor 3)
- KRT5 (keratin 5)
- EIF1AY (eukaryotic translation initiation factor 1A Y-linked)
- SPON2 (spondin 2)
- PDCD4 (programmed cell death 4)
- TCFL5 (transcription factor like 5)
- ADA (adenosine deaminase)
- CAPG (capping actin protein, gelsolin like)
- MYC (MYC proto-oncogene, bHLH transcription factor)
- GCC2 (GRIP and coiled-coil domain containing 2)
- HES1 (hes family bHLH transcription factor 1)
- S100A7 (S100 calcium binding protein A7)
- BHLHE40 (basic helix-loop-helix family member e40)
- ARL4C (ARF like GTPase 4C)
- LTF (lactotransferrin)
- CCR7 (C-C motif chemokine receptor 7)
- TIPARP (TCDD inducible poly(ADP-ribose) polymerase)
- ACSL1 (acyl-CoA synthetase long chain family member 1)
- IGFBP6 (insulin like growth factor binding protein 6)
- CA12 (carbonic anhydrase 12)
- COL9A3 (collagen type IX alpha 3 chain)
- PIK3R1 (phosphoinositide-3-kinase regulatory subunit 1)
- SELL (selectin L)
- PAX5 (paired box 5)
- RFC5 (replication factor C subunit 5)
- TENT5A (terminal nucleotidyltransferase 5A)
- NAT1 (N-acetyltransferase 1)
- GATA3 (GATA binding protein 3)
- STAT6 (signal transducer and activator of transcription 6)
- JUN (Jun proto-oncogene, AP-1 transcription factor subunit)
- SCGB2A2 (secretoglobin family 2A member 2)
- SOX4 (SRY-box transcription factor 4)
- ZNF586 (zinc finger protein 586)
- TXNIP (thioredoxin interacting protein)
- NRN1 (neuritin 1)
- RASGRP1 (RAS guanyl releasing protein 1)
- TFF1 (trefoil factor 1)
- IGL (immunoglobulin lambda locus)
- CEBPD (CCAAT enhancer binding protein delta)
- CFD (complement factor D)
- KIT (KIT proto-oncogene, receptor tyrosine kinase)
- GSPT2 (G1 to S phase transition 2)
- CLU (clusterin)
- LDHB (lactate dehydrogenase B)
- TRBC1 (T cell receptor beta constant 1)
- EGR3 (early growth response 3)
- CCL18 (C-C motif chemokine ligand 18)
- KLF4 (KLF transcription factor 4)
- KRT15 (keratin 15)
- MXI1 (MAX interactor 1, dimerization protein)
- DENND2D (DENN domain containing 2D)
- EGR1 (early growth response 1)
- CD44 (CD44 molecule (IN blood group))

Down-regulated or lower (68):
- A2M (alpha-2-macroglobulin)
- ABCG2 (ATP binding cassette subfamily G member 2 (JR blood group))
- ACTC1 (actin alpha cardiac muscle 1)
- ADGRF5 (adhesion G protein-coupled receptor F5)
- AK1 (adenylate kinase 1)
- AKR1B10 (aldo-keto reductase family 1 member B10)
- ALDH3A1 (aldehyde dehydrogenase 3 family member A1)
- ANXA3 (annexin A3)
- ARPP19 (cAMP regulated phosphoprotein 19)
- ASPN (asporin)
- ATP2A2 (ATPase sarcoplasmic/endoplasmic reticulum Ca2+ transporting 2)
- BTBD3 (BTB domain containing 3)
- C1QB (complement C1q B chain)
- C3 (complement C3)
- CAP2 (cyclase associated actin cytoskeleton regulatory protein 2)
- CCL20 (C-C motif chemokine ligand 20)
- CCNE2 (cyclin E2)
- CDC50B (cell division cycle 50 P4-ATPase accessory subunit B)
- CEMIP2 (cell migration inducing hyaluronidase 2)
- COL11A1 (collagen type XI alpha 1 chain)
- CP (ceruloplasmin)
- CPE (carboxypeptidase E)
- DDIT4 (DNA damage inducible transcript 4)
- GCH1 (GTP cyclohydrolase 1)
- GJA1 (gap junction protein alpha 1)
- GSTT1 (glutathione S-transferase theta 1)
- HLA-DQB1 (major histocompatibility complex, class II, DQ beta 1)
- HPGD (15-hydroxyprostaglandin dehydrogenase)
- HSPA1A (heat shock protein family A (Hsp70) member 1A)
- HSPA2 (heat shock protein family A (Hsp70) member 2)
- IFRD2 (interferon related developmental regulator 2)
- IL13RA2 (interleukin 13 receptor subunit alpha 2)
- ITGAE (integrin subunit alpha E)
- KRT19 (keratin 19)
- LAPTM4B (lysosomal protein transmembrane 4 beta)
- LCN2 (lipocalin 2)
- LIMCH1 (LIM and calponin homology domains 1)
- LMO2 (LIM domain only 2)
- LYPLA1 (lysophospholipase 1)
- MAP4K4 (mitogen-activated protein kinase kinase kinase kinase 4)
- MCUR1 (mitochondrial calcium uniporter regulator 1)
- MECOM (MDS1 and EVI1 complex locus)
- MEIS1 (Meis homeobox 1)
- MEIS2 (Meis homeobox 2)
- MSLN (mesothelin)
- NXN (nucleoredoxin)
- PCDH7 (protocadherin 7)
- PDLIM3 (PDZ and LIM domain 3)
- PFN2 (profilin 2)
- POLR2I (RNA polymerase II subunit I)
- QKI (QKI, KH domain containing RNA binding)
- RCAN2 (regulator of calcineurin 2)
- RTN1 (reticulon 1)
- RYR1 (ryanodine receptor 1)
- S100P (S100 calcium binding protein P)
- SCG5 (secretogranin V)
- SELENOW (selenoprotein W)
- SORBS1 (sorbin and SH3 domain containing 1)
- SPARCL1 (SPARC like 1)
- SPINK1 (serine peptidase inhibitor Kazal type 1)
- SPON1 (spondin 1)
- SPP1 (secreted phosphoprotein 1)
- TCF4 (transcription factor 4)
- TDO2 (tryptophan 2,3-dioxygenase)
- TMEFF1 (transmembrane protein with EGF like and two follistatin like domains 1)
- TMEM14B (transmembrane protein 14B)
- TPD52L2 (TPD52 like 2)
- UGDH (UDP-glucose 6-dehydrogenase)
